Set: RNASEL
Species: Homo sapiens
Database: Harmonizome dataset LINCS L1000 CMAP CRISPR Knockout Consensus Signatures
Description: ribonuclease L (2',5'-oligoisoadenylate synthetase-dependent). This gene encodes a component of the interferon-regulated 2-5A system that functions in the antiviral and antiproliferative roles of interferons. Mutations in this gene have been associated with predisposition to prostate cancer and this gene is a candidate for the hereditary prostate cancer 1 (HPC1) allele. [provided by RefSeq, Jul 2008] (NCBI Entrez Gene Database, 6041)
Link: https://ncbi.nlm.nih.gov/gene/6041
Set type: gene perturbation
Association: gene-gene associations by differential expression of gene A following perturbation of gene B
Measurement: gene expression by L1000 assay

Increased expression (250):
S100A8, SLPI, GJA1, STK10, GPM6B, ID4, SPARCL1, S100P, HPGD, DMTF1, SPRR1B, PSMD10, TXNIP, FABP5, BCHE, FABP4, ZNF185, KANK2, KRT1, MEIS2, CLEC2B, CSTA, SORL1, CSRP3, ARMCX6,
HOPX, EPB41L4B, SERINC5, SFN, CXCL9, ANOS1, UBL3, HSD17B11, PJA2, SPRR2B, FBXO21, PLXNC1, BCAT1, CADM1, SPRR1A, JCHAIN, FZD5, KYNU, STEAP1, ATP2B4, PLBD1, HMGCS1, ARG1, RDX, LAMB3,
SLC26A2, GSTA4, CSRP1, RHOF, MATN2, GCH1, CHST2, TP63, UFM1, HNRNPH3, DSP, RAD23B, ABCG2, CHI3L1, RAB5A, TARDBP, CUL4B, TPD52, AKR1B10, PER3, PLS1, ITGA6, TMEM45A, CDC20, SMAD2,
ID1, HSD17B4, KLF5, GPX2, SPON1, PERP, TMEM106B, TCEA1, DEFA4, PCMTD2, PKP1, MEIS1, PPP3CA, AMMECR1, CA2, KRT16, PTPRZ1, CBS, CDA, FMR1, ALDH3A2, ICMT, MFAP2, TLE1, S100A9,
IQGAP2, F2RL1, CAMP, TACSTD2, TMPRSS4, SLC2A5, C2CD5, GLDC, KRT15, FAM3C, CCNB1, HLA-DPA1, AKAP11, VPS28, CHST11, FXYD3, MAGEA3, CNDP2, DSG3, ALCAM, CYP4F3, PTBP3, SERPINB4, ARMCX3, DHRS2,
LCN2, SRI, FAM162A, HMG20B, SCUBE2, SCNN1A, PI3, PTGER4, KRT6A, CGA, CST7, ITM2C, MOCS2, CTSV, SUB1, YTHDF1, SELENOP, GM2A, MAOA, PEX10, CDK14, ANKS1B, GZMA, CDKN1B, FTH1,
NTRK2, ZW10, KRT14, VNN1, EGFL6, FAM8A1, MCCC2, SERPINB5, NPL, ITPKB, RFC5, CAMK2N1, LTF, PTCH1, DLD, POLR3G, FBP1, SEMA3C, CTSK, ACOT13, HAS2, TMEM168, HLTF, SFTPB, MICALL1,
SH3BGRL, RRAGD, SC5D, PIK3R1, COL6A1, ID3, CD9, KRT17, UBA5, TDRD3, BCAS3, ARB2A, CSGALNACT1, MSLN, CAV1, EFNB2, SVIL, GOLM1, MTCL1, RAB2A, TRIM29, SATB2, EIF4B, PSIP1, MPZL2,
H2BC5, PLTP, SRD5A1, TKTL1, ODC1, PDLIM1, GNG10, LGALS13, ECHDC1, KLK3, GALNT3, CTSB, DSC2, SUCLA2, SRPX, MREG, KIF18B, RXRA, CHST15, IGFBP4, ASH2L, HAMP, PCP4, GNA11, SORD,
MACIR, MICU2, ALG6, TNS3, ACP3, ZBED5, RAB4A, KLK2, ERAP1, ARHGAP25, POLR2J, RAP1A, DPYSL3, RALBP1, NSG1, NUAK1, SPINK5, LYPLA1, PLA2G2A, STX12, CRISPLD2, FUT9, SPRY1, COX17, TCF4

Decreased expression (250):
PCNA, OXA1L, RNPS1, TGFBI, TRIB3, PLK2, PTK2, CPB1, RPS4Y1, ALDH1A1, TNFSF10, DACH1, MX1, CD44, EPB41L3, THBS1, CCP110, ACLY, CHGB, CXCL1, INHBA, TNFAIP6, SDC2, TOX3, RAPGEF5,
GRB7, FXYD2, STMN2, MMP3, SRC, TBC1D31, BTF3P11, AGTR1, REG1A, MAB21L1, SYBU, CFB, TYMS, HOXC10, SNRPB, CIAPIN1, TPPP3, STC1, ADGRF5, CXCL8, CRYAB, EREG, RAI14, GALNT14, HOXC6,
RARRES1, HSPA1A, DNAJC6, SNAP25, PPP1R15A, OAS2, IFI44L, BAMBI, AREG, PPP1R3C, LGALS1, PLIN2, SH3BP4, CD1B, IL17RB, TMEM131L, CRABP1, MCAM, KLF6, CRIP1, TIMM17B, TUBB2A, USP6NL, DEPP1, SERPINA3,
IRX5, CDH2, BAG3, GMPR2, SYT1, RTN2, CYP1B1, CYP2B6, PDZK1IP1, F3, SLCO3A1, P2RX5, PID1, BEX1, NEU1, TRAF5, HPRT1, LRRFIP1, SORBS2, SEZ6L2, TSPYL5, CALR, EIF5B, ADCY1, GNE,
PSMD3, DNAJB1, SPEN, AKR1B1, GPX1, STK39, NPEPL1, BRD2, RTN4, ABCB1, LYN, RGS5, PGAP3, LEPROT, RET, NPM3, RSAD2, STEAP3, MED22, NME4, CDC42EP1, PLCB4, PDLIM4, FGF13, TMC5,
ENTREP3, SASH1, MELK, EFHD1, PROM1, UBB, RHOBTB1, RNF19B, HLA-DQA1, PSMB5, SLC35G2, CLDN1, BCAT2, IFIT3, RGCC, LITAF, RAB11FIP5, SLC16A4, CDK2AP1, PKM, BMS1, MGP, PDE4A, IFITM1, GALC,
AGRN, KCTD14, CD1E, MYB, MMP10, ATP8B1, SLC12A2, REG1B, HSPH1, IFI44, MTA1, PELI1, CDC42EP3, NASP, SWAP70, PARM1, SPRED2, LARP6, ANPEP, CRIM1, IDH2, GLCE, ENPP2, TM4SF1, PHLDA1,
TBX3, MMP1, EIF6, DKK3, PCLAF, GRK5, PDGFD, KIF5B, HS3ST3A1, DRAM1, CEP15, PTPRN2, ZNF536, POLR2D, PRSS12, CHD8, TSPAN1, MUC2, ESRRG, DYNLL1, ASPA, PROCR, TFPI2, SERPINH1, MZT2A,
MAFG, SGMS1, DKK1, ARHGDIB, IFIT1, FBLN2, PCOLCE2, OSBPL1A, NPY1R, ZBTB18, IL7R, PPIF, TNFRSF10B, HSD17B7, SIRPA, GNG11, CCT2, APEX1, NRIP3, VEGFA, MCOLN1, PPP4C, PABPC3, CCDC86, DNAJC12,
OAS3, ATP10A, IL27RA, HOMER3, SPOCK1, CPEB1, DIXDC1, NAT10, PIGR, ENO1, PARP2, MAPRE2, HNRNPF, AKT3, ADCY9, FEN1, PLPPR4, FAM171A1, PABPC4, KRT7, NFASC, BEX4, CLPX, GPR183, CD7
